Desipramine Brain - Nucleus accumbens (Rgs9 KO) saline x treated  15mg-kg 2x daily GSE71527
Mus musculus, Enrichr library RNA-Seq Disease Gene and Drug Signatures from GEO

Study: GSE71527
Set type: genes differentially expressed between conditions of a GEO RNA-seq study
Resource: http://www.ncbi.nlm.nih.gov/geo/

Up-regulated or higher (497):
Glud1, mt-Atp6, Arf3, Apoe, Nudc, Prkacb, Camk2d, Thra, Podxl2, Atp2a2, Hsp90aa1, Calr, Nedd4, Cap1, G3bp2, Tspan7, Hs6st2, Slc32a1, Hpcal4, Cpe, Oaz1, Ripor2, Rab7, Kif5a, Ncald,
Gabrb1, Rims3, Eif1, Pja2, Rpsa, Diras2, Igfbp5, Rpl3, Rack1, Tuba1b, Atp2b1, Slc1a3, Usp22, Nrsn1, Rps6, Cnp, Celf4, Morf4l2, Tcp1, Sptbn1, Rplp0, Caly, Sgsm1, Unc13a, Vat1l,
Itm2c, Calm2, Sez6l, Cct8, Eef1a1, Morf4l1, Plekhb2, Rps24, Dynll2, Gabbr1, Pebp1, Tomm70a, Ywhab, Prepl, Rrp1, Hnrnpa2b1, Rps5, Nfix, Rbbp4, Kif21a, Eef1b2, Eif5a, Penk, Stmn2, Atp6ap2,
Tubb3, Tmsb4x, Mtch1, Csrp1, Naca, Rtn1, Enpp5, Ppia, Serbp1, Klhl13, Ubb, Clic4, Scg2, Mt1, Tusc3, Arpp19, Cdc42, Ncdn, Tubb2b, Gap43, Stmn3, Rasl10b, Rpl18a, Pde10a, Chchd2,
Tuba1a, Tpt1-ps3, Fth1, Gm10275, Ran, Rpl23a, Pja1, Glul, Nap1l4, Cmip, Rpl14, Pdxk, Spock2, Ctxn1, Atp9a, Gnas, Tubb2a, Baiap3, Cbarp, Pcdh17, Slc38a1, Rasgef1a, Ndrg2, Nrxn3, Hspa4,
Dlx1, Rab3c, Eef2, Ap2m1, Cnbp, Tmod2, Ftl1, Stip1, Ap1s1, Sdc3, Bex3, Plekhb1, Rpl7a, Inpp5f, Pak3, Sparcl1, Adcyap1r1, Trf, Prkar1b, Rcan2, Arpp21, Hspa8, Zwint, Tpm1, Rps8,
Sod1, Lypd1, Plppr4, Prdx6, Slc12a5, Tppp3, Wdr6, Rpl18, Gaa, Ccnd2, Rtl8a, Ptpn5, Timp2, Hnrnpk, Dlg4, Ncoa4-ps, Dennd5a, Kif1b, Reln, Scd2, Vsnl1, Uba52rt, Rps21, Vat1, Tmem59,
Atp2b4, Kidins220, Ywhah, Rps11, Ywhaq, Nrgn, Rps14, Ppp1r9a, Tro, Ptprz1, Dst, Chd3, mt-Nd4, Rps4x, Calb1, Tmem132b, Ids, Vim, Fkbp1a, Rpl4, Sst, Bex2, Pea15a, Actb, Pnma8b,
Clu, Ubr4, Plpp3, Rps27a, Cct7, Tppp, Ttr, Rpl24, Dlgap3, Odc1, Mboat7, Serpine2, Gja1, Crim1, Rps3, Reep5, Rgs2, Rab2a, Lamp1, Ly6h, Cfl1, Prrc2a, Eif4h, Gm5641, Gria1,
AW551984, Rgs4, Tubb5, Tgoln1, Fam107a, Peg3, Nap1l5, Fxyd6, Marcksl1, Clasp2, Pdia6, Tmx4, Foxp1, Galnt16, Adgrg1, Mbp, Rps29, Mobp, Eif4a2, Zic1, Ptma, Hacd3, Rpl35a, Rpl13a, Trim44,
Gng4, Myl6, Slc1a2, Cldn11, Rpl32, Tcaf1, Rpl30, Zmiz1, Zcchc18, Ptpn11, Map4, Grb10, Rplp1, Zcchc12, Nckap1, Ttyh3, Ppp1r1b, Ngef, Crip2, Gsn, mt-Nd2, Bsg, Hmgb1, Gm15500, Nsg2,
Efnb3, Cst3, App, Itm2b, Rps9, Sdha, Gstp1, Hsph1, Pde1b, Macf1, Ncam1, St8sia3, Rps2, Pdia3, Dstn, Rpl26, Gpm6a, Cbx5, Ppp3ca, Gstm1, Snrpn, Selenop, Spock3, Actg1, Pltp,
Arf1, Tpt1, Kcnab1, Glg1, Gnl3l, Hnrnpc, Impact, Gdi1, Rpl10-ps3, Rpl7, Sec62, Adcy5, Shank3, Dusp26, Pgrmc1, Laptm4a, Atp5f1a, Serinc1, Pnck, Ubc, Gfra1, Rac1, Syt5, Prrc2b, Calb2,
H3f3b, Slc2a1, Rtn3, Cds2, Arhgap26, Peg10, Kif5c, Pkp4, Grik3, Sf3b2, Rasd2, Snap47, Aldoa, Rpl31, Tsc22d1, Ndfip1, Gnai2, Gpm6b, Map2k4, Hmgn2, Gnao1, Rpl9, Hsp90ab1, Ahi1, Slc25a4,
Gnb2, Ecel1, Chl1, Sik3, Pam, Rplp2, Sqstm1, Gnb1, Ctnnb1, Slit1, Saraf, Mal, Prkar1a, Mlc1, Gnai1, Cspg5, Plxnc1, Ntrk2, Tmem130, Calm3, Atp6v1a, Xpr1, Maged1, Sparc, Tspyl4,
Rpl13, Mt3, Dlk1, mt-Nd1, Ubqln2, Rps17, Rps10, Calm1, Ywhaz, Scrn1, Tmbim6, Ndrg1, Caprin1, Slc6a11, Rpl21, Skp1, Aff4, Gng7, Ppp1cb, Ptprn, Zfr, Blcap, Nrsn2, Fnbp1l, Gm7536,
Dbi, Rangap1, Jund, Phactr1, Tspan3, Slc22a17, Rpl19, Pfn2, Matr3, Hap1, Aplp1, Acsl3, Col25a1, Synpr, Meis2, Tmem255a, Gabarapl1, Cadm1, Rps3a1, Snca, Rpl15, Lrp1, Dnaja1, Basp1, Gprasp1,
Gprasp2, Mapt, Tmem47, Gapdh, Resp18, Chmp4b, Canx, Rps15, Mtrnr2l7, Qdpr, Dgkb, Atp6v0c, Eif4g2, Itpr1, Eif4b, Gda, Akr1a1, Mapk8ip1, Nnat, Mllt11, Tagln3, Mfge8, Rpl10, Ttc3, Arhgdia,
Rpl17, Add1, Rpl6, Rpl37a, Enpp2, Gng2, Crym, Vgf, Mlf2, Ywhae, Plp1, Eef1g, Ywhag, Atp8a1, Mrfap1, Lonrf2, Hspa5, Usp29, Elmod1, Pafah1b1, Cd81, Arl6ip1, Hnrnpa1, Faim2, Tubb4b,
Cacng4, Man1a, Rpl41, Ap2b1, H3f3a, Rpl8, Gad2, Ppp2r1a, Scarb2, Hsp90b1, Pcsk1n, Uchl1, Rps19, Ndn, Syt11, Prnp, Kazn, Fkbp4, Dzank1, Ldha, Rpl11, Pcbp2

Down-regulated or lower (496):
Shfl, A830018L16Rik, Aak1, Abcc5, AC149090, AC152063, Ache, Acly, Aco2, Acsl6, Acvr2a, Adam23, Adamts3, Adarb1, Adcy1, Adgrb1, Agap2, Agrn, Akap8l, Amy1, Ank1, Ank3, Ankhd1, Ankrd12, Ankrd13b,
Ankrd33b, Ap1b1, Apc, Arc, Arel1, Arglu1, Arhgap32, Arhgap44, Arhgef1, Arhgef2, Arhgef25, Nat8l, Atp11b, Atp1a3, Atp1b1, Atp2b2, Atp5f1b, Atpaf1, Atrx, Atxn2l, Atxn7l3, Bcan, Brinp1, Brsk1, Bsn,
Btbd3, Cabp1, Cabp7, Cacna1c, Cacna1h, Cacna2d1, Cacna2d3, Cacnb3, Cacng7, Cadm2, Cadps, Caln1, Camk2a, Camk2b, Camk2g, Camk2n1, Camta2, Carmil3, Cck, Ccn3, Ccnl2, Cdk16, Cdk17, Celf2, Celf3,
Celsr3, Cend1, Cerk, Chn1, Chn2, Chrm4, Clasrp, Clcn2, Clip4, Clk1, Clstn1, Cluh, Cnksr2, Cnr1, Cntn1, Cntnap1, Cntnap2, Col11a1, Col11a2, Col4a2, Col6a1, Coro6, Coro7, Cplx1, Cplx2,
Cpne6, Crtac1, Cs, Cstf2, Cux2, Cxcl14, Cyfip2, Cyp46a1, Cyria, Nopchap1, Dab1, Dclk1, Dclk3, Ddn, Ddx17, Ddx5, Dennd6b, Dgkz, Dio2, Diras1, Dlgap1, Dmxl2, Dnm1, Dock3, Dot1l,
Drp2, Dync1h1, Dynlt3, Efnb2, Efr3b, Egr1, Eif2s3y, Elfn1, Elmo2, Eml5, Eno1, Eno2, Epha10, Epha5, Epha7, Epha8, Epn1, Erbb4, Erdr1x, Ewsr1, Fam163b, Fat1, Fat3, Fbxw7, Fcho1,
Fgf11, Filip1, Flnb, Fndc5, Fos, Foxp2, Fras1, Gabra1, Gabrb2, Gga3, Ggt7, Ghitm, Gigyf1, Atp6-ps, Gm14288, Gm14308, Gm14391, Gm29216, Zbed6, Gm4631, Gnal, Gpcpd1, Gpr149, Gpr26, Gpr83,
Gprin3, Gramd1b, Gria2, Gria3, Grik5, Grin1, Grin2a, Grin2b, Grm7, Gucy1a1, Gucy1b1, Guf1, Hapln4, Hcn2, Herc1, Hexd, Hk1, Hnrnpdl, Hook1, Hpca, Hspa12a, Hycc2, Ice1, Iglon5, Inf2,
Ints10, Ints6l, Ipo9, Iqsec3, Itgav, Jph4, Junb, Kcna1, Kcna2, Kcnab2, Kcnab3, Kcnc1, Kcnc3, Kcnh3, Kcnj4, Kcnq3, Kcnt1, Kctd1, Kif1a, Kif21b, Kifc2, Klc2, Kmt2b, Krabd3, Krt12,
Lamp5, Las1l, Ldhb, Leng8, Lgi2, Limk1, Lmtk3, Lpgat1, Lrrc45, Luc7l2, Luc7l3, Luzp1, Luzp2, Lynx1, Lyst, Man2a2, Map1a, Map1b, Map2k1, Map4k2, Mapk1, Mapk10, Matk, Mctp1, Mdga1,
Med12, Mef2c, Mfap3l, Mroh1, mt-Co2, mt-Co3, mt-Cytb, mt-Nd5, Mtx3, Mycbp2, Myh10, Myo16, Myo5a, Nacc2, Napb, Nav1, Ncan, Ncoa4, Ndnf, Ndrg3, Ndrg4, Necab3, Nefh, Nefl, Nefm,
Nell2, Nfat5, Ngfr, Nktr, Nlk, Npas4, Nptxr, Npy1r, Nrip3, Nrp2, Nsf, Nsmf, Ntng2, Nvl, Nxf1, Odf2, Ogt, Olfm1, Osbpl8, Otof, Pabpn1, Pacsin1, Pagr1a, Panx2, Pcdh10,
Pclo, Pcnx2, Pcp4l1, Pde4a, Pde8b, Pfkfb2, Pfkm, Pgbd5, Phf24, Phyhip, Pip5k1c, Pitpnm1, Pitpnm2, Pkm, Plch2, Pnisr, Pnkd, Ppip5k1, Ppm1l, Ppp1cc, Ppp1r2, Prex1, Prickle2, Prkar2b, Prkce,
Prkcg, Prkdc, Prpf4b, Prpf38b, Prpf40b, Prrt2, Prune2, Ptgds, Ptk2b, Ptms, Ptprd, Purb, Pvalb, R3hdm1, Rab15, Rab3a, Rab6b, Rap1gap, Rap1gap2, Rapgefl1, Rasgrp1, Rbfox1, Rbfox3, Rbm25, Rbm3,
Rbm33, Rbm5, Rell2, Rgl2, Rgs11, Rgs12, Rgs7bp, Rims1, Rnf112, Rnpc3, Robo1, Rps6ka3, Rragd, Rreb1, Rsrp1, Rufy2, Ryr1, Ryr3, S100b, Sacs, Sbno1, Scn1a, Scn1b, Scn4b, Scn8a,
Scrt1, Sema7a, Serpini1, Sez6, Sf3b1, Sh3glb2, Shank1, Sipa1l1, Slc17a7, Slc20a1, Slc24a2, Slc24a4, Slc25a23, Slc30a3, Slc36a1, Slc4a3, Slc4a8, Slc5a7, Slc6a1, Slc6a8, Slitrk3, Smg1, Smpd4, Snap25, Snapc4,
Sncb, Snhg11, Snph, Snrnp70, Son, Sorbs2, Sorl1, Sort1, Spaca6, Speg, Sphkap, Sptan1, Sptb, Sptbn4, Srcin1, Srgap3, Srrm1, Srrm2, Srsf1, Srsf11, Srsf5, Srsf6, St3gal1, Stac2, Strip2,
Strn, Stx1a, Stx1b, Stxbp1, Stxbp2, Stxbp6, Sugp2, Sv2a, Sv2b, Sv2c, Sympk, Syn2, Syngap1, Synpo, Syp, Syt17, Syt2, Syt7, Szt2, Tac1, Tafa2, Tardbp, Tef, Thy1, Tia1,
Tiam1, Tlcd3b, Tln2, Tmem151b, Tmem181a, Tmem181b-ps, Tmem191, Tmem44, Tmem63b, Tmem72, Tmod1, Tmtc1, Tnik, Trak2, Trank1, Trim9, Trnp1, Trpm2, Tspan5, Tspoap1, Ttc14, Ttc9b, Ttll7, Ube3b, Ubp1,
Ubr3, Unc80, Usp48, Vamp1, Vwa5b2, Wasf1, Wdfy3, Wdr13, Wfs1, Zcchc7, Zfp512b, Zfp950, Zgpat, Zkscan3, Zmym3, Zfp46, Zfp445, Zfp523, Znfx1, Zranb2, Zswim8
